SRF MUT MOUSE GSE1948 CREEDSID GENE 1399 UP
Mus musculus (genes given as human orthologs), ChEA3 benchmark signatures

Content: genes that go up after a single transcription factor is knocked out, knocked down or overexpressed (GEO study)

Genes (367):
EI24 TIMP1 PMEL HSPA5 PSAP ETF1 BASP1 SP3 HNRNPL HNRNPA2B1 DRG1 ARHGDIA EIF3C COX6C PPP4C HCFC1R1 FYRD1 RAB8A PCBP2 SFN ANXA2 TUFT1 FDFT1 B2M UBC
ATP6V1D DBI CBFB PLAUR S100A6 CSTB PCBP1 CYB5R3 KIF22 RAN UBE2N DDX19A PIGQ PSMC6 JADE1 ID2 FTH1 NPPB LITAF RPL7 TIMM17A ELOVL5 LDHA ARL2BP CKB
PLA2G7 NACA NFYB POU5F1 SLC25A17 RDX GPX1 UCHL1 MCRIP1 RNF26 SNRPE ISG15 ATXN10 GTPBP4 CS PTMA GABARAP CNOT1 ARPC1B ATP6V1G1 MAPK14 ATP6V0B COX5B ACTA1 CRABP2
DUSP2 YWHAB ZMIZ2 RBM8A SSR2 VPS35 FAM120A PRKAR1A MDH2 CTSL PGK1 BAK1 DNMT3A DPPA2 NISCH EIF4A2 MFGE8 PLP2 EGR2 SDHD H3-3A HSPD1 VCL IGF2BP1 SLC30A3
MAGED1 ATP1B3 MPC2 ATP6V0D1 NAE1 ATP5F1A MT3 DYNLL1 ITPK1 CHCHD3 SLC12A2 PERP AARS1 FCF1 PDK3 SPP1 SS18 GTF2E2 CTNNA1 CTSA HDGF UTP4 PPP1CC HTT PPP1R18
NDUFS2 PTP4A1 ARF1 RETREG2 GLUD1 CHD4 TAPBP RNASEK UQCRB EIF3D EGR1 PSME4 CDK1 NOCT PSMD3 ARPC2 PPP2R1A MORF4L1 DPF2 CALM2 CALU HDLBP BHLHE40 ATP1A1 ARPC3
CRCT1 CALM1 CAPNS1 CFL1 ASS1 UNC119B RBBP4 SAT1 DNAJB6 CITED2 AMD1P2 NR2F6 EZR SLC25A39 APRT NES SPARC CNN1 HTRA1 FABP3 PAWR IDI1 VASP OGFR ERH
NAP1L1 BEX4 RNF149 HIF1A DDX3X PLK2 POLR2G EIF4A3 TPI1 AP2M1 PTMS MIDN RPL3 ITGB1 ATP6V1B2 CHMP4B CLDN6 NONO PPP2R5A U2AF2 TRAM1 SLC4A7 CPE TXNRD1 RBBP7
CSRP1 SQSTM1 CEBPB RAC1 ADSS2 ATP6V1A PTGES3 ATP6V0E2 RANBP1 ABCE1 TCEAL9 CLDN4 VBP1 CORO1C IGF2 GLTP SGIP1 SLC20A1 SSRP1 RHOB TAGLN YWHAZ GNAI2 PSMD7 PHB2
DNAJA3 COLGALT1 RARS1 UQCRC1 CDC16 CSDE1 TMEM37 ANXA1 PPIF ANAPC11 FOXL1 ANXA5 COPB2 HBEGF MAPK6 EIF1 WBP1 PDGFA CCN2 ANP32B CSNK1A1 TOP1 ESD SGPL1 H3-3B
FADS1 FXR1 SCPEP1 BEX1 SLC25A1 LYPLA2 SUN2 IER3 LAPTM4A GABARAPL1 IGFBP2 PSMB5 HNRNPDL PSMA6 EIF3M HSPH1 RPA1 U2AF1 RNF4 TNPO2 KRT17 JUND YBX3 HGS PRNP
SLC25A4 YWHAQ HSPE1 CAVIN1 RNF181 JUNB KPNA2 MYO10 NRAP SGK1 CDK2AP1 GNG5 CYBA IGFBP6 HSPA8 TOB1 AKAP12 FASN G3BP2 MYH9 FSCN1 ACTC1 APLP2 COL4A1 VAMP8
GET3 USF1 ATP5PO CTSD PLD3 ATP6V0C PSMD11 UBE2S DUSP9 TAF10 GSK3A ACTG2 OGDH F3 EIF3B PPP1CB PNP NR1I4 COL4A2 AHCYL1 SQLE CTSB RETREG1 VCP LGALS1
ANXA3 SMPD1 AKR1A1 CD9 H2AZ1 GRN COG6 SCT SOX2 CYSTM1 HSPG2 UBL3 COPZ1 EMP1 GOLGA7 SURF4 EFNA3 ACTG1 INHBA RBM17 ALAS1 DSP EIF4A1 ME1 IFI30
SRP14 KMT5C PIP5K1A BSG SEPTIN9 ARHGDIB ACTR10 PLIN2 TNNC1 GSPT1 MDM2 LLGL1 PSMB2 CLIC4 HMGCS1 ACTA2 CD164
